Set: SA-3676
Species: Homo sapiens
Database: Enrichr library LINCS L1000 Chem Pert Consensus Sigs
Set type: genes differentially expressed after treatment with a drug or compound
Resource: https://maayanlab.cloud/sigcom-lincs/#/Download

Up-regulated or higher (245):
SLC7A11 EIF1 CASP2 SERPINB8 VEGFA RCAN1 ICAM1 HSPA13 DDX21 HERPUD1 LIF TLR4 ATF4 MMP1 CXCL1 KRT13 OSMR SERPINB1 ZNF430 MPZL2 VAMP8 HIPK3 PTP4A1 MPO POPDC3
IPO13 ZNF468 INAVA PHLDA1 HBEGF TNFRSF11B TANK ZNF665 MTHFD2 KRT19 CLIP1 FXYD3 FERMT1 CST6 DDIT3 EIF1AY S100A9 PSAT1 PDLIM5 RANBP9 KYNU KLF6 FEM1C ATP8B1 MCL1
ZNF562 KLHL21 JUN HOMER1 KRT81 CITED2 THSD7A HIKESHI CHAC1 ATF5 GADD45B INHBE TMEM267 RRS1 TPBG MAPKAPK5 KRT17 CEBPG STK26 PDE4D DNAJB9 GAREM1 EZR S100A8 HMGCS1
CLDN7 THBS1 PHLDA2 DKK1 ADPRM PPP1R15A AGO2 DNAJB4 NT5E DSG3 P3H2 ZNF721 DEFB1 SPRR1B ITCH PTX3 MTMR2 AZU1 SH3YL1 SMS DENND1B CSTA NFKBIA TRIM29 SERPINE1
LY6D PPIF SPRR3 WDR43 ELL2 ADM TSPAN7 ANXA1 ACSL4 GPRC5A CD55 FOSB SLC1A5 ATF3 SLC7A1 EOGT PTS S100P HMOX1 ALDH1A3 CRYAB PNO1 NUP58 TGFA GRB7
PTHLH CAST ST6GALNAC5 MAFF RIPK2 PRTN3 TUFT1 HAUS6 YWHAE TACSTD2 SLC3A2 SCRG1 CTH HSPA8 AMOTL2 IER5 BRIX1 B4GALT4 SERPINB2 TXN DUSP5 ELOVL1 SPINT2 ZNF586 ASNS
UPP1 REL RAB25 KRT6A NDUFAF4 AQP3 DNAJC6 S100A10 STAR POLR1D ACTA2 NPM1 CXCL2 YRDC TGIF1 MAFG CLEC11A FOSL2 EREG KRT6B ABHD4 SMAGP ABHD5 IL6 SOAT1
KRT23 BPGM NDRG1 TICAM1 RELB BCL7B GCLM KLK6 FHL2 RIOK3 KRT5 SIK1 ZBTB10 ETS1 CDC42SE1 NIP7 IRS2 SQSTM1 EPHA2 CDKN1A ATG5 ZNF165 KPNA4 ELANE CHIC2
TOR1A EGFR GADD45A STK17A SDC4 TPD52L1 OGFOD1 TENT5A BTG1 CXCL8 AREG LGALS3 S100A2 SFN ETS2 KLF4 SPART KRT14 NR4A2 PSPH HSPA2 PTBP3 KRT16 GABPB1 IFRD1
WT1 RHCG RABGGTB STC2 TNFRSF12A CALB1 CEMIP DDAH1 SLC7A5 MAST4 FOSL1 PRNP GDF15 EIF5 HAL HS3ST1 SATB2 DSP ZNF426 KCMF1

Down-regulated or lower (247):
ABHD17A, ACKR3, ACSL1, ADD3, ADH1B, AGR2, AKR1A1, ALB, ALCAM, ALDH3B2, ALDOC, ALOX5, AMDHD2, ANO1, ANOS1, ANXA6, APOD, AQP9, AR, ARF3, ATP2A3, ATP6V0E2, ATP9A, AURKB, AZGP1,
BAD, BCHE, BCL11B, BDH2, BRD3OS, BST2, BTN3A2, C2CD5, C3, CAPN3, CD14, CD200, CD40, CD93, CDC25B, CDH5, CDK19, CDK5, CDK5RAP3, CETN2, CFB, CHGA, CHI3L1, CHST12, CHST15,
CLDN5, CLEC2B, COL4A2, COL4A5, COL4A6, COL5A1, COL9A2, CSF2RB, CSRP1, CUEDC2, CYFIP2, DACH1, DAG1, DBP, DHRS1, DLGAP5, DOCK4, DOCK9, DPYSL2, DPYSL3, DUOX2, ECE1, ECI2, EFHC1, EFNB2,
EFR3A, EHMT2, ELOVL5, ENO2, ERBB2, FASN, FCGBP, FGFR4, FKBP1B, FOXF1, FUCA1, FUT8, GALNT6, GAS1, GLT8D1, GNAS, GNG11, GRK5, GSTA4, HDAC1, HEY1, HLA-DMB, HLA-DPA1, HLA-DPB1, HLTF,
HMG20B, HNRNPH2, HPGD, HSD17B4, IFI16, IFI30, IFITM3, IFT81, IQGAP2, ISL1, JCHAIN, KANK2, KIF1B, KIF20A, L1CAM, LAMA4, LAMC1, LANCL1, LAPTM5, LGALS1, LOXL2, LRBA, LRIG1, LTBP4, LTF,
LUM, MAGED1, MAN1C1, MARCKSL1, MCM3, MEIS2, METRN, MFAP2, MLPH, MMD, MMP9, MRTFB, MSRB2, MTUS1, MVP, MYRF, NARF, NBEA, NCAPD2, NHERF1, NIPSNAP1, NMT2, NPY, NR2F1, NRCAM,
NUMA1, PACSIN2, PAFAH1B1, PAN2, PAX5, PBK, PBX1, PDGFRL, PDLIM3, PEG10, PER3, PFKM, PIAS3, PIK3C2B, PLA2G2A, PLXNC1, PLXND1, PODXL, POU2AF1, PPP2R5C, PPP3CA, PRKAR2B, PRKCB, PSMD10, PSMD2,
PTCH1, PTMS, PTTG1, PXDN, QDPR, QPRT, RAB2A, RAB40B, RABAC1, RBPMS, REEP1, REG3A, RFX5, RGS5, RIMS3, RNF43, RTL8C, RTN1, SCD, SEC14L1, SELENBP1, SEMA4D, SERPINB9, SH3BGRL, SHB,
SIDT2, SLC2A10, SLC7A7, SOX11, SPON1, SREBF1, SRPX, ST6GAL1, SYNE2, SYNM, TARDBP, TBC1D16, TBC1D4, TCF4, TCFL5, TCIRG1, TCL1A, TCN1, TFF1, TGFB1, TGFB1I1, TIE1, TLE1, TM7SF2, TMC5,
TMEM14A, TMEM164, TMSB15A, TNIK, TPPP3, TPSAB1, TPSB2, TSPAN13, TSPAN9, TUBG1, UCP2, UFSP2, UGT2B17, UGT2B28, VAMP1, VAMP3, VPS13C, VWF, WDTC1, WIPI1, ZEB1, ZMYM3
